Gene list: LJP006 MCF7 24H-radicicol-0.12
Species: Homo sapiens
Database: Enrichr library LINCS L1000 Chem Pert
Set type: genes differentially expressed after treatment with a drug or compound
Resource: https://clue.io/

Up-regulated or higher (44):
- ABCC5 (ATP binding cassette subfamily C member 5)
- ABHD4 (abhydrolase domain containing 4, N-acyl phospholipase B)
- ACKR3 (atypical chemokine receptor 3)
- AGR2 (anterior gradient 2, protein disulphide isomerase family member)
- BNIP3L (BCL2 interacting protein 3 like)
- CCNG2 (cyclin G2)
- CEACAM6 (CEA cell adhesion molecule 6)
- COL1A1 (collagen type I alpha 1 chain)
- COL1A2 (collagen type I alpha 2 chain)
- COL3A1 (collagen type III alpha 1 chain)
- COL4A5 (collagen type IV alpha 5 chain)
- COL4A6 (collagen type IV alpha 6 chain)
- COL9A2 (collagen type IX alpha 2 chain)
- DAB2 (DAB adaptor protein 2)
- DDIT4 (DNA damage inducible transcript 4)
- EAPP (E2F associated phosphoprotein)
- ERBB4 (erb-b2 receptor tyrosine kinase 4)
- FAM13A (family with sequence similarity 13 member A)
- FOXO4 (forkhead box O4)
- GNG11 (G protein subunit gamma 11)
- GOLGB1 (golgin B1)
- HBP1 (HMG-box transcription factor 1)
- HSP90B1 (heat shock protein 90 beta family member 1)
- HSPE1 (heat shock protein family E (Hsp10) member 1)
- IFRD2 (interferon related developmental regulator 2)
- KRT4 (keratin 4)
- LAMB3 (laminin subunit beta 3)
- LIMCH1 (LIM and calponin homology domains 1)
- LPL (lipoprotein lipase)
- ME1 (malic enzyme 1)
- NEBL (nebulette)
- P4HA2 (prolyl 4-hydroxylase subunit alpha 2)
- PIK3R3 (phosphoinositide-3-kinase regulatory subunit 3)
- PNRC1 (proline rich nuclear receptor coactivator 1)
- S100P (S100 calcium binding protein P)
- SELENBP1 (selenium binding protein 1)
- SERINC1 (serine incorporator 1)
- SNAP23 (synaptosome associated protein 23)
- SULT1A1 (sulfotransferase family 1A member 1)
- TFPI (tissue factor pathway inhibitor)
- TGFBI (transforming growth factor beta induced)
- TNFRSF10B (TNF receptor superfamily member 10b)
- TXNIP (thioredoxin interacting protein)
- YPEL5 (yippee like 5)

Down-regulated or lower (50):
- DTL (denticleless E3 ubiquitin protein ligase adapter)
- SERPINA1 (serpin family A member 1)
- SPP1 (secreted phosphoprotein 1)
- MAN1A1 (mannosidase alpha class 1A member 1)
- CD200 (CD200 molecule)
- PYCR1 (pyrroline-5-carboxylate reductase 1)
- MCM4 (minichromosome maintenance complex component 4)
- PCNA (proliferating cell nuclear antigen)
- HNRNPAB (heterogeneous nuclear ribonucleoprotein A/B)
- FABP5 (fatty acid binding protein 5)
- PHLDA1 (pleckstrin homology like domain family A member 1)
- TIPIN (TIMELESS interacting protein)
- CYCS (cytochrome c, somatic)
- MCM6 (minichromosome maintenance complex component 6)
- GINS1 (GINS complex subunit 1)
- INHBA (inhibin subunit beta A)
- SFN (stratifin)
- GLIPR1 (GLI pathogenesis related 1)
- H4C3 (H4 clustered histone 3)
- EZH2 (enhancer of zeste 2 polycomb repressive complex 2 subunit)
- F2RL1 (F2R like trypsin receptor 1)
- KLF6 (KLF transcription factor 6)
- PNP (purine nucleoside phosphorylase)
- PSIP1 (PC4 and SRSF1 interacting protein 1)
- CDCA4 (cell division cycle associated 4)
- RMI1 (RecQ mediated genome instability 1)
- MYBL2 (MYB proto-oncogene like 2)
- INPP5F (inositol polyphosphate-5-phosphatase F)
- ANXA5 (annexin A5)
- LAPTM4B (lysosomal protein transmembrane 4 beta)
- MELK (maternal embryonic leucine zipper kinase)
- ASRGL1 (asparaginase and isoaspartyl peptidase 1)
- NXT1 (nuclear transport factor 2 like export factor 1)
- TUBA4A (tubulin alpha 4a)
- RFC2 (replication factor C subunit 2)
- CENPU (centromere protein U)
- CDC6 (cell division cycle 6)
- RBBP8 (RB binding protein 8, endonuclease)
- CDC45 (cell division cycle 45)
- CDC25A (cell division cycle 25A)
- HIRA (histone cell cycle regulator)
- CCNE2 (cyclin E2)
- RRM2 (ribonucleotide reductase regulatory subunit M2)
- LSM7 (LSM7 homolog, U6 small nuclear RNA and mRNA degradation associated)
- GINS2 (GINS complex subunit 2)
- FAM216A (family with sequence similarity 216 member A)
- GARS1 (glycyl-tRNA synthetase 1)
- PRIM1 (DNA primase subunit 1)
- LOXL1 (lysyl oxidase like 1)
- CKLF (chemokine like factor)
